methoxsalen-5007
Homo sapiens, Harmonizome dataset CMAP Signatures of Differentially Expressed Genes for Small Molecules

Set type: small molecule perturbation
Association: gene-small molecule associations by differential expression of gene following small molecule perturbation
Measurement: gene expression by microarray

Increased expression (100):
CHAT, ZER1, HIPK3, RRBP1, FRMD4B, ATP6V1G2, RNF6, RB1, GRM2, RPS4Y1, TAB1, TMEM144, ZNF282, CELSR1, TAS2R10, HNRNPU, BGN, PSG4, CDK13, CDC25C, KCND3, GLIPR1, GALR3, SDHB, S100A4,
PLCB1, PLAT, COL4A6, FOXG1, LMAN1, IFNA14, ECE1, MYL4, ZNF702P, SLC6A8, ZFP36L1, PRMT2IP, KIF5C, TRIM3, RFPL2, SMAD4, IL12B, LILRA5, FHL1, CRKL, NFKBIB, PKN2, SZT2, UNC119, SCUBE3,
NEBL, CANX, MNMIP1, PLXNA2, STAT2, H3C12, GLYR1, WNT8B, NIPAL2, PPP4R4, SLC25A37, ZZEF1, TBL1Y, ACVR1B, VHL, HECW1, B3GNT2, CHRNA9, TRD, CREBZF, CACNG1, BHLHE40, SKP2, RBFOX1, SPINK1,
SFTPB, CLCN4, BTBD8, CHRNA6, BCAN, ALDH3B1, BCL2L10, CLCN6, PIP5K1A, WDTC1, SH2D1A, CAMK2B, TMEM209, PPP2R1B, GJA8, FSCN3, TGFB2, MCOLN1, FGF6, ENTPD3, OGA, TBC1D5, LONP2, LINC00216, FILIP1L

Decreased expression (99):
AAR2 ABHD14A ADORA2B ANKS1A ANXA2P3 APBB3 ARID3B BPHL C14orf93 C21orf91 CALCOCO1 CD302 CD82 CDK5RAP2 CHRM3 CLN6 CMKLR2 CPEB3 CYP1A1 DEXI DNAJB2 DSCAM ENTREP3 EPHA2 ETAA1
FBXO5 FKBPL FNBP1L GALE GALNT12 GPX2 HLA-J HSD17B1 INO80D JMJD4 KIAA0319L KIAA0894 KIF20A L2HGDH LAMA3 LOC100287590 LRCH1 LRFN3 MAGEH1 MAP3K6 MAPK12 MGC12488 MKNK2 MUM1 N4BP3
NPM3 P2RY6 P3H4 PACS1 PGBD5 PGS1 PLA2G12A PLA2G4C PLEKHB1 POLR1F POMT2 PRELID3A PRKRIP1 PRODH PSKH1 PYCR3 RBM42 RFNG RNF121 RNF122 RNF170 RPAP1 SCN1B SLC25A23 SLC26A6
SLN SMPDL3B SYT17 TAF15 TESK2 TGFBRAP1 TICAM1 TMEM132A TMEM80 TMSB15A TRABD TRAPPC14 TRIM66 UBXN6 UFSP2 USP27X WDR19 WFS1 ZC3H3 ZNF226 ZNF324 ZNF35 ZNF573 ZNF862
